ULK3 knockdown 96h HT29
Homo sapiens, Enrichr library L1000 Kinase and GPCR Perturbations

Set type: genes differentially expressed after knockdown, knockout, mutation or overexpression of the named gene
Resource: https://clue.io/

Up-regulated or higher (300):
A4GNT, ADAM22, ADAM3A, ADAMTSL2, ALX4, APEX2, ARL2BP, ASIC3, ATN1, ATP2A1, ATP5F1C, ATP5PF, ATP6AP2, ATP8B3, ATXN2L, ATXN8OS, AVPR1A, B2M, BACH2, BBS9, BCAP29, BFAR, BFSP2, BMP6, BPNT2,
BRDT, BTG3, C11orf58, CACNA1S, CAMK1, CARS1, CASQ2, CAVIN1, CD9, CDC50A, CDHR5, CDKAL1, CDKL5, CEP104, CFAP46, CFLAR, CHST5, COL19A1, COL4A1, COLEC10, COX6A2, CRYBB1, CSNK1G3, CYLD, CYP26B1,
DAGLA, DDX31, DGUOK, DHX16, DLX4, DRD3, DSTN, DSTYK, DYRK4, EBNA1BP2, EFCAB6, EFNA2, EIF3M, ELOA2, EMILIN2, F2RL2, F7, FAAP24, FAM120C, FANCE, FARP1, FGF16, FGF22, FGF9, FIG4,
FKBP14, FOXD3, FRMPD4, FSCN2, FSTL3, GALR2, GCNT4, GDF10, GDNF, GEMIN6, GHSR, GIN1, GJB5, GNAT2, GPR132, GPR153, GPR20, GPR6, GRIK3, GUCY2D, H2BC15, H3C12, H4C8, HAUS7, HDAC9,
HDLBP, HEYL, HLA-C, HOXA3, HPX, HTR2C, HTR4, IFI44L, IGSF1, IL10RB, IL22, INSL5, INSL6, IRAG2, KAZN, KCNE1, KCNJ15, KIAA1661, KIR2DS4, KL, KLHL12, KMO, KRT34, LATS1, LECT2,
LGALS13, LGMN, LILRP2, LINC00588, LINC00652, LOC100093698, LOC100131532, LOC100507164, LOC257152, LOC441601, LOC57399, LOXL3, LRRC14, LRRC3, LY6G6E, MAP2K5, MAS1, MBTD1, MC5R, MCHR1, MEAK7, MED17, MED18, METTL25B, MIR622,
MKRN7P, MMP15, MMRN2, MPIG6B, MRPS12, MS4A2, MSL3, MTAP, MTM1, MTNR1A, MTSS2, MUC6, MUSK, MXRA8, MYL3, MYLK3, NCF1C, NCF4, NCOA2, NDST1, NDUFAF4, NEMF, NEO1, NEU3, NEUROD2,
NGF, NPC2, NPHP4, NPPC, NPVF, NR2C2, NUDT7, OGFRL1, OLIG2, OMP, OR10H2, OR11A1, OR12D3, OR3A2, OTUD7B, PABPC1, PALS2, PCDHA2, PCDHGC3, PCSK5, PEX6, PGK2, PHC1, PHF3, PI4K2A,
PIN1P1, PITPNB, PLA2G1B, PLCB1, PLCH1, PMFBP1, PNPLA4, PNRC1, POLM, PON1, POU3F3, POU3F4, PPP1R37, PPP1R9A, PPY2P, PRCC, PRDM14, PRKCE, PRMT2, PTPN1, PYGO1, RALGDS, RASSF2, RBM34, RBM6,
RECQL5, RFX1, RHBDF1, RING1, RNF13, ROBO3, ROS1, RPL4, RPS6KA6, RRP9, SCNM1, SERPINB10, SERPINE1, SETDB1, SIGLEC6, SIK2, SLC12A4, SLC19A4P, SLC1A7, SLC2A9, SLC44A1, SLC50A1, SLC9A2, SMG7-AS1, SOX2,
SPANXC, SPATA31F2P, SPATA6L, SPG11, SPIDR, SPN, SPON1, SPRED2, SS18L2, STAB1, STX10, STXBP6, TAF12, TBC1D5, TBPL1, TBX1, TGOLN2, TNNI1, TNS4, TONSL, TPM3, TRABD, TRHR, TRIM46, TRPC7,
TSSK1B, TTC33, TXNRD2, UBFD1, UBR2, UBTF, USP29, USP32, UTP6, VDAC3, VGLL3, WDR55, WIZ, WNT7A, XRCC2, YKT6, ZGPAT, ZMYM2, ZNF224, ZNF391, ZNF550, ZPR1P1, ZSCAN18, ZSCAN32, ZZZ3

Down-regulated or lower (300):
ACSL1, ACTB, ACVR1B, ADAM20, ADNP, AGL, AKAP1, AKAP11, AKAP17A, ALG3, ALG6, ALS2CL, AMT, ANK1, ANKH, ARF1, ARHGAP26, ARHGEF10L, ARNT, ASMT, ATF5, ATF7IP, ATOSB, ATP6V0C, ATP8A1,
ATP9B, BCL2, BICC1, C14orf93, C17orf75, C1orf21, CAND1, CARMIL1, CD28, CD3E, CD40LG, CDC7, CDK19, CHD7, CHRNA4, CIRBP, CLCC1, CLCN1, CLCN3, CLDN4, CLSTN3, COL5A3, CORO7, CPLX2, CPNE7,
CREB5, CRMP1, CYREN, DDAH1, DDX23, DDX3Y, DEK, DEPDC5, DERA, DFFB, DMAC2L, DNAJC13, DNAJC16, DNAJC9, DPY19L1, DUSP2, E2F6, ECHDC3, EEF1AKMT2, EIF1AY, ELF1, ENDOU, EPB41L1, EPS15, ERBB3,
ESPN, ETFB, EXOC7, FAAH, FAM13B, FAM89B, FBXO11, FBXO3, FHL5, G3BP2, GCA, GCC2, GMEB2, GNA11, GPAA1, GPATCH8, GPS1, GRIN2C, HAND2, HECW1, HNF1A, HNRNPL, HOXC11, HOXD9, IFNA6,
IFNAR2, IGF2BP2, IGLV4-60, IL33, IL3RA, IQSEC2, IRAK3, IRAK4, ITGAE, ITPK1, KDM3B, KDM4B, KDSR, KHDRBS1, KIF5C, KPNA6, KRT3, LAMB2, LAMTOR2, LCE2B, LGALS9, LIN7A, LOC100506162, LRCH1, LYL1,
MAPK8IP2, MAPKAPK3, MED27, MED31, METAP1, METRN, MIA2, MID1IP1, MINDY1, MRPL44, MRPS2, MTARC1, MTERF1, MVP, MYC, NADSYN1, NCKAP1, NCOA6, NCOR1, NCOR2, NELL1, NOP16, NPAS2, NPFF, NPR2,
NRF1, NSL1, NUP93, OBP2A, OGDHL, OR52A1, ORC4, PACSIN2, PALB2, PARM1, PARP1, PARP4, PARVB, PBRM1, PBX2, PERP, PHLPP1, PIP4K2C, PKD2L1, PKLR, PLA2G5, PLPPR2, PLXNA1, PMS2P3, PNP,
PNPO, POGLUT1, POM121L9P, PPFIA2, PPFIA3, PPP1R17, PRDM16, PRELP, PRKAR1B, PRMT5, PROS1, PRPF18, PRPF39, PRR3, PSEN2, PSKH1, PSMD13, PSMD9, PTER, PTGES, PTPRN, PUS7, RAD54B, RAF1, RAX,
RBM12B, RBM17, RBM3, RCHY1, REST, RETN, REV3L, RFX3, RHBG, RHO, RMI1, RNASET2, RND1, RPAIN, RPH3A, RREB1, RUFY3, SARS2, SCAND2P, SCN1B, SCNN1G, SEC62, SEMA4F, SERPINA10, SF3B3,
SH3BP1, SLC11A2, SLC19A3, SLC38A10, SLC75A1, SMARCA2, SMARCA4, SNCB, SNRNP25, SORBS1, SOX4, SPAG5, SPIN1, SPOCK2, SRRT, SRSF3, SSTR3, STAT5B, STIM1, STS, SUPT16H, SURF2, SVEP1, SYN1, TBC1D2B,
TBC1D30, TBL1Y, TES, TLE1, TMEM106C, TMEM147, TMEM151B, TMEM183A, TMEM184B, TMX2, TNFRSF4, TNFSF12, TOPBP1, TP53BP2, TPCN1, TRAP1, TRPC4AP, TTC21B, TTC9, TUBGCP5, TWNK, TXLNA, TYW1, UBASH3A, UBE2M,
UIMC1, ULK1, UNC13A, USP1, USP46, UTP3, VAMP4, VPS13C, VPS8, VSX1, WDR1, WNT8B, WRAP73, XRCC5, YTHDF3, ZFPL1, ZMPSTE24, ZMYND11, ZNF212, ZNF248, ZNF518A, ZNF764, ZSCAN12, ZSCAN5A, ZWINT
